Organism: Homo sapiens
Source: Enrichr library LINCS L1000 Chem Pert
Set type: genes differentially expressed after treatment with a drug or compound
Resource: https://clue.io/

Up-regulated or higher (96):
IFI44L, ASMT, ITGA4, SNCA, C11orf71, CCDC22, CAT, CPA4, TRIM13, KDM4B, GRID2, RGS9, PLK1, CCDC59, DYNC2LI1, CDK1, DNAH9, SLC25A13, CNOT3, ACTG1, AAMDC, ADCYAP1, AP2S1, NUDT21, CPED1,
COL8A2, AP1S1, ASB4, SLC38A6, SLC27A3, PGAM1, PPARG, PRCP, ARPC4, LMX1B, JUN, SPINK2, ARHGAP12, RASGRP2, ELAVL1, EPOR, DRD2, BCL2L14, BTF3P11, ASRGL1, HLF, EPB41L2, CHRNA9, CUL5, NOSIP,
CASP1, PTPRC, AFF1, CRLF2, GABRA3, SMNDC1, PCDH7, MELK, HSD17B11, CBLL1, C5, RPS6KB1, CPNE3, CDK5R1, SLC30A10, ELAC2, FBXO9, CCL25, UBQLN2, ZWINT, THAP11, RIMS2, POP5, ANP32A, GAPDH,
MNAT1, CMPK1, DECR2, C2CD5, UBE2C, CDH3, ADCY2, CDC14A, CFH, RBM15B, PPP1R14B, CRTC1, NEU2, DCAF10, ADH5, WBP1L, ERLIN1, CLPP, CYP2W1, CNOT8, ATP6V0E1

Down-regulated or lower (38):
- ABI2 (abl interactor 2)
- ACBD3 (acyl-CoA binding domain containing 3)
- AICDA (activation induced cytidine deaminase)
- AMDHD2 (amidohydrolase domain containing 2)
- ANO10 (anoctamin 10)
- APPBP2 (amyloid beta precursor protein binding protein 2)
- ASAP3 (ArfGAP with SH3 domain, ankyrin repeat and PH domain 3)
- ATP5MG (ATP synthase membrane subunit g)
- BCL11A (BCL11 transcription factor A)
- BRCA2 (BRCA2 DNA repair associated)
- CACNB1 (calcium voltage-gated channel auxiliary subunit beta 1)
- CADM4 (cell adhesion molecule 4)
- CCZ1 (CCZ1 vacuolar protein trafficking and biogenesis associated)
- CD164 (CD164 molecule)
- CD320 (CD320 molecule)
- CD46 (CD46 molecule)
- CNOT4 (CCR4-NOT transcription complex subunit 4)
- CPM (carboxypeptidase M)
- CYBRD1 (cytochrome b reductase 1)
- DDX3Y (DEAD-box helicase 3 Y-linked)
- DHRS9 (dehydrogenase/reductase 9)
- DKK3 (dickkopf Wnt signaling pathway inhibitor 3)
- DNAJB1 (DnaJ heat shock protein family (Hsp40) member B1)
- DNAJC1 (DnaJ heat shock protein family (Hsp40) member C1)
- DOP1A (DOP1 leucine zipper like protein A)
- FBXW10B (F-box and WD repeat domain containing 10B)
- FOXN1 (forkhead box N1)
- GABRR2 (gamma-aminobutyric acid type A receptor subunit rho2)
- GAL (galanin and GMAP prepropeptide)
- HNRNPH2 (heterogeneous nuclear ribonucleoprotein H2)
- LYRM1 (LYR motif containing 1)
- MYCBP (MYC binding protein)
- P4HA2 (prolyl 4-hydroxylase subunit alpha 2)
- PCM1 (pericentriolar material 1)
- PHGDH (phosphoglycerate dehydrogenase)
- RALA (RAS like proto-oncogene A)
- RFX5 (regulatory factor X5)
- STK39 (serine/threonine kinase 39)

Gene list: CPC010 A375 6H-BRD-K65955264-10.0
